# Folic acid_HCT15

Organism: Homo sapiens
Source: Harmonizome dataset Tahoe Therapeutics Tahoe 100M Perturbation Atlas
Set type: drug perturbation
Association: gene-drug perturbation associations by differential expression of gene following drug perturbation
Measurement: gene expression by RNA-seq

Folic acid perturbation in HCT15 cell line (Tahoe Therapeutics)

Increased expression (100):
- FAT1 (FAT atypical cadherin 1)
- PTMA (prothymosin alpha)
- POTEF (POTE ankyrin domain family member F)
- EZR (ezrin)
- MKI67 (marker of proliferation Ki-67)
- ENO1 (enolase 1)
- TENM3 (teneurin transmembrane protein 3)
- HSP90AA1 (heat shock protein 90 alpha family class A member 1)
- EEF2 (eukaryotic translation elongation factor 2)
- TMSB10 (thymosin beta 10)
- RPL3 (ribosomal protein L3)
- WWOX (WW domain containing oxidoreductase)
- TOP2A (DNA topoisomerase II alpha)
- MED13L (mediator complex subunit 13L)
- FAF1 (Fas associated factor 1)
- P4HB (prolyl 4-hydroxylase subunit beta)
- SFPQ (splicing factor proline and glutamine rich)
- MYH9 (myosin heavy chain 9)
- TUBA1B (tubulin alpha 1b)
- RRM2 (ribonucleotide reductase regulatory subunit M2)
- FLNA (filamin A)
- SYNE2 (spectrin repeat containing nuclear envelope protein 2)
- MACF1 (microtubule actin crosslinking factor 1)
- DIAPH3 (diaphanous related formin 3)
- SPIDR (scaffold protein involved in DNA repair)
- PKM (pyruvate kinase M1/2)
- H1-2 (H1.2 linker histone, cluster member)
- DST (dystonin)
- NUP50 (nucleoporin 50)
- EIF4G2 (eukaryotic translation initiation factor 4 gamma 2)
- TCF7L2 (transcription factor 7 like 2)
- IMMP2L (inner mitochondrial membrane peptidase subunit 2)
- CORO1C (coronin 1C)
- FTH1 (ferritin heavy chain 1)
- H1-4 (H1.4 linker histone, cluster member)
- CBX5 (chromobox 5)
- PTBP3 (polypyrimidine tract binding protein 3)
- MAP4K4 (mitogen-activated protein kinase kinase kinase kinase 4)
- SMC4 (structural maintenance of chromosomes 4)
- CNOT1 (CCR4-NOT transcription complex subunit 1)
- ASPM (assembly factor for spindle microtubules)
- SUMF1 (sulfatase modifying factor 1)
- WWC1 (WW and C2 domain containing 1)
- EGFR (epidermal growth factor receptor)
- SEPTIN9 (septin 9)
- FOXP1 (forkhead box P1)
- FRMD5 (FERM domain containing 5)
- PTPRG (protein tyrosine phosphatase receptor type G)
- TRAPPC9 (trafficking protein particle complex subunit 9)
- MSI2 (musashi RNA binding protein 2)
- H1-0 (H1.0 linker histone)
- TXNRD1 (thioredoxin reductase 1)
- IFIT2 (interferon induced protein with tetratricopeptide repeats 2)
- CRIM1 (cysteine rich transmembrane BMP regulator 1)
- HMGA2 (high mobility group AT-hook 2)
- ITGA2 (integrin subunit alpha 2)
- MAGI3 (membrane associated guanylate kinase, WW and PDZ domain containing 3)
- PRAG1 (PEAK1 related, kinase-activating pseudokinase 1)
- TXNIP (thioredoxin interacting protein)
- SIK3 (SIK family kinase 3)
- EEF1A1 (eukaryotic translation elongation factor 1 alpha 1)
- MYL6 (myosin light chain 6)
- LARGE1 (LARGE xylosyl- and glucuronyltransferase 1)
- SRRM2 (serine/arginine repetitive matrix 2)
- YAP1 (Yes1 associated transcriptional regulator)
- RNF213 (ring finger protein 213)
- PLEKHA5 (pleckstrin homology domain containing A5)
- SLC2A1 (solute carrier family 2 member 1)
- PCDH7 (protocadherin 7)
- ACTG1 (actin gamma 1)
- ATAD2 (ATPase family AAA domain containing 2)
- TMBIM6 (transmembrane BAX inhibitor motif containing 6)
- PICALM (phosphatidylinositol binding clathrin assembly protein)
- ARID1B (AT-rich interaction domain 1B)
- FUS (FUS DNA/RNA binding protein)
- BRD4 (bromodomain containing 4)
- ATXN10 (ataxin 10)
- MACROH2A1 (macroH2A.1 histone)
- IGF2 (insulin like growth factor 2)
- XPO1 (exportin 1)
- ERBIN (erbb2 interacting protein)
- DIAPH1 (diaphanous related formin 1)
- ASAP2 (ArfGAP with SH3 domain, ankyrin repeat and PH domain 2)
- RCOR1 (REST corepressor 1)
- TMPO (thymopoietin)
- ACTN4 (actinin alpha 4)
- GMDS (GDP-mannose 4,6-dehydratase)
- LGALS12 (galectin 12)
- ENO2 (enolase 2)
- HELLS (helicase, lymphoid specific)
- NXN (nucleoredoxin)
- ANXA2 (annexin A2)
- GSE1 (Gse1 coiled-coil protein)
- LPP (LIM domain containing preferred translocation partner in lipoma)
- NFIB (nuclear factor I B)
- PA2G4 (proliferation-associated 2G4)
- JUN (Jun proto-oncogene, AP-1 transcription factor subunit)
- ZNRF3 (zinc and ring finger 3)
- BCL2L1 (BCL2 like 1)
- SRSF3 (serine and arginine rich splicing factor 3)

Decreased expression (100):
HSPA5, HSP90B1, TPT1, GBE1, ERO1A, AHNAK, GOLGA4, DSCAM, GAPDH, CANX, ERRFI1, PGK1, PATJ, P4HA1, ANKRD12, COPB1, PRELID2, TMTC2, ANKHD1, PHF3, GFPT1, NF1, GOLGB1, PLOD2, RPLP0,
VCL, NAP1L1, MAP3K2, SEC31A, RBPJ, RPS2, FDPS, BIRC6, MINDY2, PRKRIP1, ASNS, TMEM263, EIF1, BACE2, ARHGAP5, RPS24, TM9SF3, LDHA, BRWD3, HDLBP, KRT19, TAF1D, SEC24D, TKT, BTBD9,
SEC22A, CCNI, ARF1, WSB1, NAMPT, TTC3, ST13, POFUT4, RNMT, HMGB2, CCDC47, RPL4, RACK1, KDM3A, SLC25A36, SERPINB1, BBX, RBM39, PFKFB3, RPL34, HNRNPA2B1, UBE2B, SCD, RPL17-C18orf32, MATR3,
PJA2, GARS1, SPAG9, AKAP9, RLF, G3BP2, PLAUR, RIOK3, RPL7A, SLC7A11, EPRS1, RABGEF1, SCARB1, TFRC, SF3B2, PIK3C2A, NBAS, FHIP1A, TOR1AIP2, USP37, RPS8, COPB2, RPL13A, FAM114A1, TBC1D22A
